BB-23-AJ69_10uM
Homo sapiens, Harmonizome dataset NIBR DRUG-seq U2OS MoA Box Gene Expression Profiles

Dose=10uM (Novartis)

Set type: drug perturbation
Association: gene-drug perturbation associations by differential expression of gene following drug perturbation
Measurement: gene expression by RNA-seq

Increased expression (11):
- UPP1 (uridine phosphorylase 1)
- NDUFS4 (NADH:ubiquinone oxidoreductase subunit S4)
- MT2A (metallothionein 2A)
- TOMM5 (translocase of outer mitochondrial membrane 5)
- FAU (FAU ubiquitin like and ribosomal protein S30 fusion)
- DDIT4 (DNA damage inducible transcript 4)
- RBM3 (RNA binding motif protein 3)
- TMSB10 (thymosin beta 10)
- BEX2 (brain expressed X-linked 2)
- PHGDH (phosphoglycerate dehydrogenase)
- IL18 (interleukin 18)

Decreased expression (4):
- TNNT1 (troponin T1, slow skeletal type)
- MAB21L4 (mab-21 like 4)
- KRT17 (keratin 17)
- TAGLN (transgelin)
